Systems-Level Astrocytoma Resveratrol Delaying GSE117620 1
Homo sapiens, Enrichr library RNAseq Automatic GEO Signatures Human

Study: GSE117620
Set type: genes differentially expressed between conditions of a GEO RNA-seq study

Up-regulated or higher (250):
AC025335.1, ACACB, ACER2, ACRBP, ADCY10, ADGRG1, ADM5, AHSP, AKAP3, ALB, AMOT, ANKRD50, AP3B2, ARHGAP27, ARHGEF26, ATG2A, ATP2C2, AVPI1, BAIAP2L2, BMP2, BTG1, C3orf18, CCDC154, CCNG2, CD300A,
CDK5R1, CDKN1C, CDNF, CEACAM16, CEACAM20, CEMIP2, CEP19, CHCHD7, CHST2, CNTFR, COL6A4P1, CRB1, CREBRF, CRISPLD2, CSKMT, CX3CR1, DCXR, DDIT4L, DDN, DENND5B, DHX34, DISP3, DNAAF3, DNAH6, DNAI4,
DNAJB1, DNHD1, DOK2, EFNB2, EIF4A3, ENOX2, EPHX2, F8, FAAH, FAM124A, FAM222A, FAM78A, FAM89B, FBXL7, FBXO32, FBXO33, FGFR1, FILIP1, FLT3, FRMD5, FZD5, FZD8, GADD45B, GAPDHP22, GAPDHP33,
GDE1, GIMAP8, GLUL, GNAL, GNG7, GPRIN1, GRK3, GRM2, GS1-259H13.13, GUCA1B, H1-0, H2AC4, H2BC11, H2BC7, H2BC8, HAP1, HEPACAM2, HES2, HEXIM1, HLA-DMB, HMGN1P26, HS6ST1, HSPA12A, HSPA12B, HSPA1A,
HTR7P1, ICAM1, IFI30, IFT54, IL2RB, INSIG1, IQCN, IRF7, ITPR1, JUNB, JUP, KCNAB3, KCNC3, KCNJ9, KIF27, KLF4, KLHL12, KLHL21, KLHL24, KLHL35, KLLN, LAG3, LAT2, LRRC20, LTA,
LTF, LY6G6D, MAFA, MAFB, MANF, MAPRE2, MARCHF3, MARCKSL1, MCOLN1, MFHAS1, MGAM2, MKNK2, MLF1, MMP15, MROH6, MT1G, MT1X, MT2A, MTRNR2L11, MTTP, MYO15A, MYO1A, NARF, NCR3, NEU1,
NEU4, NKD1, NKX3-1, NOL3, NOTCH1, NR4A1, NRARP, NUTM2B, NUTM2D, ORAI1, PAK3, PAOX, PCBP3, PCDH9, PEG10, PGBD2, PHETA1, PHF24, PIM1, PIWIL2, PKD1L2, PKDREJ, PLEKHD1, POLG2, PPP1R14C,
PPP1R3E, PSD2, PSPC1, PTCH1, PTGDR2, PTGER3, PYGM, RCC1, REEP6, RELL1, RINL, RND1, RNF183, RP1-34B20.21, RP11-113K21.3, RP11-177B4.1, RP11-432M8.8, RP11-480I12.9, RP11-831H9.11, RPL6P5, RPS4XP16, RPS6KA1, RPSAP16, RTL5, SBSN,
SELPLG, SEMA6C, SERPINI1, SFRP1, SIPA1L2, SKI, SLC22A20P, SLC25A34, SLC26A4, SLC2A1, SLC4A11, SLC6A8, SMIM10L2B, SMTNL1, SOX4, SPTBN5, SREBF1, SRGAP3, SRL, STAC3, STRIP2, SYNDIG1L, SYP, TAC3, TBC1D30,
TBX3, TENT5C, TGIF1, THEMIS2, TIGD3, TLR5, TMEM169, TMEM86B, TNFSF9, TP53INP1, TP53INP2, TSGA10, TST, UNC13D, UNC79, UQCRHP1, VWA5A, YJEFN3, ZCCHC2, ZFP36, ZFTA, ZNF385A, ZNF703, ZNF843, ZSWIM6

Down-regulated or lower (250):
ENTPD6, PHF19, METTL13, STXBP5, SCAF11, KRT80, CREB3L1, GPATCH4, INTS3, DHX37, TP53, SYNC, AMOTL2, MAGI2, PAPPA, TBCK, ANK1, MKI67, VEGFC, SRSF6, RCAN2, APPL2, RFX5, SSH1, ELOVL6,
NARS1, PA2G4, HMGN4, EXOSC8, ZNHIT6, IFRD2, ZNF207, PIP5K1A, APOBEC3C, SLC4A4, GTF3C6, CTTN, FBLIM1, ACAT2, TRIM22, CYP26B1, DOK1, SEMA5B, NME1, DYNC1LI2, WDR77, CCDC9B, DGKI, EXOSC9, PDE1C,
CCDC86, RBFOX2, ROR1, ATOH8, NNT, TRIM6, MGAT3, TTF2, PFAS, ERCC6, C1orf198, CAP2, RBM4, CPT2, ACBD6, ARHGEF25, CCDC190, ASB1, USP10, SCFD2, MTMR1, GTF2I, TMEM106A, LNX1, KAT2A,
NIT2, MYCT1, SAMD9L, ST3GAL5, MRPS16, RBM24, COG5, MAP3K6, EXOC6B, EDC4, HECW2, TANGO6, TDP2, TIMM10B, MLX, TPM4, VARS1, TMEM200A, EMP1, ARMC6, BLCAP, VPS45, GREM1, FUBP1, GBP3,
BCL2L2, HIF1A, TRMT2B, TNFRSF11B, MTHFD1L, PATJ, ADCY6, CMKLR2, AKAP8, C6orf132, JPT2, CORO1C, TUBB2A, TNPO2, COA4, DLGAP1, GBP1, MARS1, SENP3, NAT10, ARID5B, SLC1A5, DPYSL3, YWHAB, DBNDD1,
PFKP, PDIA5, RNPEPL1, CENPO, TOX, PDE5A, TPM3, PTGIS, STAT4, ADAMTS1, WIPF1, GNE, PRORP, PLEKHG4, PPP4C, TNNT2, RUSC2, PARP12, SLC7A6, LMO7, CHST14, CENPT, CPS1, CALD1, POP1,
MGLL, TPD52L1, PGM2, MYO1C, MUS81, SLC11A2, MCM5, RAD51D, TIMM10, KRT7, PSPH, NAA40, SUDS3, CNRIP1, RHOJ, LRRC2, SLC25A12, SLC38A1, AHSA2P, LOXL3, TUBB, EML2, VCL, IARS1, ERFE,
KCNQ5, ANXA8, ZNF469, MRTO4, ADSL, NDUFA10, COMMD7, TRPC4AP, AIFM2, FLOT2, DARS2, MID1, ASXL1, HACL1, SLC12A4, GTPBP4, EIF4H, SLC25A43, RTL8C, MCCC2, PEX11B, ALPK2, TPM1, NPEPL1, NLN,
ARHGEF16, AP3M1, EGR1, MRPL33, SORBS2, CC2D2A, ACO1, SH3TC2, CEMIP, RIOK3, SMARCD3, SH3D19, PRRX1, CBS, WDR1, HRCT1, CEBPG, EIF2B3, PVR, PRR16, LIMA1, STAT1, AFAP1L1, CSDC2, OGA,
CINP, CTNND1, ZNF827, THUMPD3, NSMAF, RIPOR2, TUBA1B, PRSS12, RAI14, PARVB, NGF, TMOD3, ARPIN, AMIGO2, ANK3, SKIC8, HNRNPUL2, TUBA1C, CNN2, SERPINH1, TAF9, MLLT11, POLR1E, ARMC7, PSME3
